Gene list: RNASEH1
Organism: Homo sapiens
Source: Harmonizome dataset CM4AI KOLF21J CRISPRi Gene Perturbation Atlas
Set type: gene perturbation
Association: gene-gene perturbation associations by differential expression of gene A following perturbation of gene B
Measurement: gene expression by RNA-seq
ribonuclease H1. This gene encodes an endonuclease that specifically degrades the RNA of RNA-DNA hybrids and is necessary for DNA replication and repair. This enzyme is present in both mitochondria and nuclei, which are resulted from translation of a single mRNA with two in-frame initiation start codons. The use of the first start codon produces the mitochondrial isoform and the use of the second start codon produces the nuclear isoform. The production of the mitochondrial isoform is modulated by an upstream open reading frame (uORF) which overlaps the first initiation start codon in human. An alternately spliced transcript variant has been found which encodes a shorter isoform. This gene has three pseudogenes; two of them are at different locations of chromosome 17 and one of them is on chromosome 1q32.2. [provided by RefSeq, Sep 2014] (NCBI Entrez Gene Database, 246243)

Increased expression (267):
SLC26A1, AFM, DRICH1, NRAP, PDZD9, AADACL3, PAX7, LYVE1, RPLP2, FETUB, PLCH2, FOLR3, PNMA5, ZNF467, TNNI1, ROBO4, DUXB, SERPINA11, SERPINA10, SPATA31A6, PLIN1, RSPH6A, NXPH4, DNASE1L3, CD160,
SLC35G5, ASB10, GPR22, LGALS2, TSHZ1, CPLX4, CSNK2A3, MAS1, ITIH2, NMUR2, GEN1, GAD2, NWD2, PNLDC1, MPL, IL2RA, IL2RG, TRAT1, CXCL1, NCKAP1L, B3GALT2, C1orf141, OR1L6, EPPIN, OR5V1,
SPINK13, KRT77, BHMT2, FAM161B, CPNE8-AS1, ADGRG7, TCERG1L, DUSP8, PKD2L1, TAF9B, SLC2A9, BDKRB1, WNT16, CSAG1, CSAG2, DLK2, MYH8, CLDN18, LINGO2, CD8B2, SEPTIN12, CFAP107, TBXT, MATCAP2, GUCY1A1,
P3R3URF, DERPC, SEPTIN1, SELE, GBP2, GDF7, TAS1R2, AMBP, MTNR1B, PCDHA2, SLFN14, SYCP2, NTRK1, PLVAP, GJA3, SIX6, FGD2, LCE1E, FAM90A11, CACNA1S, SCRT1, FAM131C, PLD4, CDKN2C, CDSN,
EXOC3L1, SPDYC, GLP2R, C1QL3, PCBP3, MIP, SCRT2, MS4A4A, PAGE4, ZFP92, LY96, SLFN12L, TRIM29, MORN5, CARD9, NUTM2A, SCN3A, AMER2, GSTA2, VTCN1, PATE2, OR14A16, AQP1, ITPKA, PRH2,
PLA1A, MBOAT4, ANKS4B, ENTPD3, C22orf42, SLC6A13, HAVCR1, SLC52A1, ADAM8, LCN1, MUC17, CLRN1, RETNLB, BTNL2, TNN, CDC20B, IL1B, OR56A4, RSAD2, TRPM5, CTAG2, PPP1R3A, IFITM10, HOXD13, GSC2,
IL37, OPN1LW, OR14A2, PASD1, OR8J1, OTP, OR6B1, PITX3, CPN2, CSHL1, FXYD3, VMO1, GPR50, ZNF648, F13B, DMRTC1, TTC34, GRAPL, NCR3, CGA, TGM7, BRI3, QRFP, LYZ, RAB27B,
TMEM167A, UBA52, RPS24, RPS6, MTBP, NLGN1, DOCK1, NRIP2, SNX4, VPS41, BCCIP, AXL, ASAH2B, RABEP2, ECI1, ARHGEF10, HLTF, APBB2, DNAJB5, SPMIP11, SHISA9, FAM186A, CMTM2, DNAJC8, SNX24,
DPCD, CDK8, PLAAT1, LEFTY2, PCTP, RPL23, NAP1L1, DLGAP1, COA1, USP3, TBCA, ZNF575, SHCBP1L, AOPEP, RAB28, LST1, PRXL2A, SUPT3H, FGFRL1, VPS13D, GABRB3, CLSTN2, ZYG11B, TMED2, MET,
PTBP2, P4HA3, PIGC, GRIK2, SLC47A2, FANCD2OS, PFDN2, TAB2, RPS28, SYNDIG1L, RPL31, THNSL2, IFT43, PROM1, RPS26, KANSL1, RAMACL, MMRN2, SCARA5, LAPTM4B, REP15, TNS1-AS1, PSPN, TMEFF1, CAPG,
SLC36A4, NUP153, FIGN, AXIN2, UACA, RPL39, FYTTD1, ODAD4, TNKS2, TMEM33, MATN1, PITHD1, ANO10, CES3, CENPN, NCK1, MON1A

Decreased expression (126):
- SOST (sclerostin)
- NTF4 (neurotrophin 4)
- UPK3B (uroplakin 3B)
- MSH6 (mutS homolog 6)
- TMEM238 (transmembrane protein 238)
- ARHGAP9 (Rho GTPase activating protein 9)
- PHB2 (prohibitin 2)
- FGFR3 (fibroblast growth factor receptor 3)
- SPN (sialophorin)
- CHRNB2 (cholinergic receptor nicotinic beta 2 subunit)
- THEM6 (thioesterase superfamily member 6)
- SYT10 (synaptotagmin 10)
- ZYG11A (zyg-11 family member A, cell cycle regulator)
- NHLH1 (nescient helix-loop-helix 1)
- H2AZ1 (H2A.Z variant histone 1)
- UQCRH (ubiquinol-cytochrome c reductase hinge protein)
- TXNIP (thioredoxin interacting protein)
- TSPAN12 (tetraspanin 12)
- LMNB2 (lamin B2)
- SLC16A12 (solute carrier family 16 member 12)
- EFNA4 (ephrin A4)
- GDPD2 (glycerophosphodiester phosphodiesterase domain containing 2)
- LGI1 (leucine rich glioma inactivated 1)
- TMEM121 (transmembrane protein 121)
- RSPH10B (radial spoke head 10 homolog B)
- ELFN2 (extracellular leucine rich repeat and fibronectin type III domain containing 2)
- NFILZ (NFIL3 like basic leucine zipper)
- RAB36 (RAB36, member RAS oncogene family)
- CAPN9 (calpain 9)
- TMPRSS11F (transmembrane serine protease 11F)
- FAM107A (family with sequence similarity 107 member A)
- RSPH4A (radial spoke head component 4A)
- PABPC1L2A (poly(A) binding protein cytoplasmic 1 like 2A)
- SPMIP9 (sperm microtubule inner protein 9)
- C9orf43 (chromosome 9 open reading frame 43)
- CLIP4 (CAP-Gly domain containing linker protein family member 4)
- PCDHA6 (protocadherin alpha 6)
- ZNF98 (zinc finger protein 98)
- LOC122526780 (uncharacterized LOC122526780)
- PTPN22 (protein tyrosine phosphatase non-receptor type 22)
- S100A14 (S100 calcium binding protein A14)
- ERVV-2 (endogenous retrovirus group V member 2, envelope)
- PDCD1 (programmed cell death 1)
- KCNS1 (potassium voltage-gated channel modifier subfamily S member 1)
- KPNA7 (karyopherin subunit alpha 7)
- PRAM1 (PML-RARA regulated adaptor molecule 1)
- KIF22 (kinesin family member 22)
- SPINDOC (spindlin interactor and repressor of chromatin binding)
- KLHL20 (kelch like family member 20)
- HNRNPA0 (heterogeneous nuclear ribonucleoprotein A0)
- GNB5 (G protein subunit beta 5)
- EIF3D (eukaryotic translation initiation factor 3 subunit D)
- ZNF723 (zinc finger protein 723)
- SLC6A9 (solute carrier family 6 member 9)
- RUVBL2 (RuvB like AAA ATPase 2)
- JPT2 (Jupiter microtubule associated homolog 2)
- UQCC3 (ubiquinol-cytochrome c reductase complex assembly factor 3)
- PARL (presenilin associated rhomboid like)
- LRRC8A (leucine rich repeat containing 8 VRAC subunit A)
- ALKBH3 (alkB homolog 3, alpha-ketoglutarate dependent dioxygenase)
- OR2AG2 (olfactory receptor family 2 subfamily AG member 2)
- LZTS2 (leucine zipper tumor suppressor 2)
- EGFL7 (EGF like domain multiple 7)
- TRIM22 (tripartite motif containing 22)
- EIF3CL (eukaryotic translation initiation factor 3 subunit C like)
- RNF4 (ring finger protein 4)
- ZDHHC7 (zDHHC palmitoyltransferase 7)
- STYK1 (STY kinase 1)
- IMP3 (IMP U3 small nucleolar ribonucleoprotein 3)
- GIGYF1 (GRB10 interacting GYF protein 1)
- CD82 (CD82 molecule)
- SCUBE1 (signal peptide, CUB domain and EGF like domain containing 1)
- RFTN1 (raftlin, lipid raft linker 1)
- MSTO1 (misato mitochondrial distribution and morphology regulator 1)
- POLR2C (RNA polymerase II subunit C)
- KIF20A (kinesin family member 20A)
- PIGS (phosphatidylinositol glycan anchor biosynthesis class S)
- DYNC1H1 (dynein cytoplasmic 1 heavy chain 1)
- SRSF2 (serine and arginine rich splicing factor 2)
- CEP250 (centrosomal protein 250)
- SRSF10 (serine and arginine rich splicing factor 10)
- FAM221A (family with sequence similarity 221 member A)
- CYTIP (cytohesin 1 interacting protein)
- HILPDA (hypoxia inducible lipid droplet associated)
- PSMC5 (proteasome 26S subunit, ATPase 5)
- TIMM29 (translocase of inner mitochondrial membrane 29)
- MOGS (mannosyl-oligosaccharide glucosidase)
- CYP11A1 (cytochrome P450 family 11 subfamily A member 1)
- USP6 (ubiquitin specific peptidase 6)
- SPACA9 (sperm acrosome associated 9)
- NONO (non-POU domain containing octamer binding)
- POLR3GL (RNA polymerase III subunit GL)
- BOP1 (BOP1 ribosomal biogenesis factor)
- PM20D1 (peptidase M20 domain containing 1)
- TAPBPL (TAP binding protein like)
- SSPN (sarcospan)
- DNAJC14 (DnaJ heat shock protein family (Hsp40) member C14)
- CEBPD (CCAAT enhancer binding protein delta)
- CFAP95 (cilia and flagella associated protein 95)
- FBXO24 (F-box protein 24)
- NRAS (NRAS proto-oncogene, GTPase)
- MSMO1 (methylsterol monooxygenase 1)
- CRYGD (crystallin gamma D)
- DAGLB (diacylglycerol lipase beta)
- SLC35A4 (solute carrier family 35 member A4)
- MLF2 (myeloid leukemia factor 2)
- H1-5 (H1.5 linker histone, cluster member)
- ADCY3 (adenylate cyclase 3)
- SSBP3 (single stranded DNA binding protein 3)
- NSD3 (nuclear receptor binding SET domain protein 3)
- SPPL3 (signal peptide peptidase like 3)
- RPL7L1 (ribosomal protein L7 like 1)
- TOMM6 (translocase of outer mitochondrial membrane 6)
- HPS4 (HPS4 biogenesis of lysosomal organelles complex 3 subunit 2)
- ZNF841 (zinc finger protein 841)
- P4HB (prolyl 4-hydroxylase subunit beta)
- HDAC7 (histone deacetylase 7)
- NR2C2AP (nuclear receptor 2C2 associated protein)
- GRPEL1 (GrpE like 1, mitochondrial)
- MARCKSL1 (MARCKS like 1)
- RNASEH1 (ribonuclease H1)
- AKIRIN1 (akirin 1)
- EIF2B3 (eukaryotic translation initiation factor 2B subunit gamma)
- OLFM2 (olfactomedin 2)
- ZNF397 (zinc finger protein 397)
- NOB1 (NIN1 (RPN12) binding protein 1 homolog)
